Set: PLP1
Species: Homo sapiens
Database: Harmonizome dataset CM4AI KOLF21J CRISPRi Gene Perturbation Atlas
Description: proteolipid protein 1. This gene encodes a transmembrane proteolipid protein that is the predominant component of myelin. The encoded protein may play a role in the compaction, stabilization, and maintenance of myelin sheaths, as well as in oligodendrocyte development and axonal survival. Mutations in this gene cause Pelizaeus-Merzbacher disease and spastic paraplegia type 2. Alternatively splicing results in multiple transcript variants, including the DM20 splice variant. [provided by RefSeq, Feb 2015] (NCBI Entrez Gene Database, 5354)
Set type: gene perturbation
Association: gene-gene perturbation associations by differential expression of gene A following perturbation of gene B
Measurement: gene expression by RNA-seq

Increased expression (228):
ZPLD1, TNFRSF13B, THBD, HES2, TMOD1, AOC3, ADGRG3, GABRA4, STAR, SMKR1, ITGA11, ZBTB16, LTF, TEX11, GOLGA8R, ST18, GJA9, GMNC, BTC, ADAMTS15, BEST3, COL6A6, TRPV2, DCAF4L1, ENTHD1,
GPR52, CHRND, CFHR4, GJA4, GJA3, CD5, INHBC, GPR55, CD96, MYO7A, ASB15, TSSK4, GRXCR2, DGAT2L6, TRPV5, ADAMTSL5, GADL1, CACNG1, TNS4, LCN12, KHDC3L, OR2B6, DLX4, PTGFR, SLC39A4,
SPINT3, GLYAT, OSGIN1, C9orf152, RIMBP2, CCNB3, CYP4A11, SGPP2, LRRC55, PDE7B, HGD, KRABD1, DERPC, SPATS1, ROPN1B, DNAAF1, ASB11, ANO3, ZNF441, LY6K, GATA3, SLFN14, LOC112694756, H4C15, SPMAP1,
SPMIP1, CIROZ, ERLN, THSD8, WASL-DT, IL6ST-DT, RPS21-DT, SPMIP3, H2BK1, BEST2, SHC4, PGA5, TMIE, PCDHB11, TLE6, MTNR1B, PCDHA7, CCN6, IZUMO1, DPF3, P2RY6, TAS2R9, CFAP99, IRF8, ALG10B,
FOXI2, SPDYC, C1QTNF9, C1QTNF8, TLR1, TMEM235, SLC22A25, DSG1, CCR6, COL19A1, ADAT3, ALOX5AP, RAD51AP2, EFCAB3, KCNS1, C11orf91, AQP7, DEFB107B, CXCR6, ZNF547, TMED6, ERICH6, BRDT, FZD1, CALML6,
TSPAN32, SMYD1, PMP2, APOD, GFI1B, TSNAXIP1, CDHR4, CDH10, HUS1B, SEL1L2, CSF1R, CYP2D6, RIPK3, MEIS2, CLEC18B, CXorf58, TTC22, MB, PGR, PRTN3, COX6A2, ENTPD8, KCNN4, AKR1B15, PRR35,
ITGB3, AMH, B4GALNT1, INSM1, GOLGA8H, AHSG, ITIH6, ITIH4, LVRN, HIC1, DLEC1, EVPL, TMEM215, OXER1, RNASE6, MRGPRX3, WFDC11, ACRBP, CHTF8, OIT3, AGBL1, NLRP9, ACKR3, ABCA12, NPIPA3,
PAGE2B, HBM, TSKS, MMP20, GRAPL, B3GNT9, RSPH1, DOCK2, CDH9, RBP5, DNAJC28, TMEM139, CERS3, CHMP1A, LARP4, TDP1, SETD4, C17orf67, ZNF470, PARD6B, C16orf46, ZNF497, WBP4, GPAT4, GDNF,
INSYN1, TMEM31, POU5F2, ZNG1A, ARCN1, GNG12, ZBTB7C, INSC, DTWD2, TCAIM, THOP1, SCRN1, NOC2L, POLR2H, PCTP, PREX1, NEK8, MEA1, GEMIN5, CRIPT, NPIPB4, TMEM175, BIVM, FASTKD4, STPG1,
POLR3D, CCBE1, CXXC5

Decreased expression (82):
QRICH2, SPHK1, CNOT10, TPTE2, ITPRID1, OXSM, SACK1E, CMKLR2, CD8B, KCNH1, GPR75, TCF19, TMEM88, IL17D, PKD1L1, PRDM1, NCEH1, FAM110D, ZNF492, PIK3C2G, TMC3, CCER2, SUMO4, RAG2, HTR1E,
TSLP, BTNL8, CD70, GRAMD2A, EXPH5, SPTBN5, KCNK2, ABHD15, ISG20, TBL2, SNX30, ABCG2, NAGA, PDE6B, ACD, SIRT6, ING1, ZFPM1, LPIN3, ADGRL4, TNNC1, FBL, SEZ6L2, NBPF19, IFITM1,
TMEM35B, PRMT3, COX14, LAGE3, MTNR1A, HNRNPA1L2, C12orf76, FGFR3, EML2, PSD, RAD54L2, MAGT1, PLXNA4, SLC18A2, ZYX, PABIR2, H2AC25, MARCHF7, CLBA1, B4GALT3, RGS19, JRKL, FAM229B, TMEM130, IVD,
SLC26A5, MLYCD, SCARA3, KLHL20, ZNF563, ZNF468, JAM3
